# LY-2365109

Organism: Homo sapiens
Source: Enrichr library LINCS L1000 Chem Pert Consensus Sigs
Set type: genes differentially expressed after treatment with a drug or compound
Resource: https://maayanlab.cloud/sigcom-lincs/#/Download

Up-regulated or higher (246):
A2M, ADCY1, ADGRA3, ADH1B, ALOX5, ANOS1, APOD, AQP1, ARHGEF40, ARNT2, ASF1B, ASPM, ASPN, ASS1, ATAD2, AURKB, BAHCC1, BCL7A, BIRC5, BRCA1, BUB1, C2CD5, C3, CA2, CARHSP1,
CBX5, CCNA2, CCNB1, CCNB2, CCNF, CCP110, CD36, CD40, CD93, CDC20, CDC25B, CDC45, CDC7, CDH11, CDK1, CDK2, CDKN2C, CDT1, CELSR2, CENPE, CENPF, CEP68, CFD, CHGB, CILP,
CLCA1, CLIP2, COLEC12, CPE, CRABP1, CRABP2, CRMP1, CXCL12, CYP26B1, DAXX, DCN, DDX11, DEK, DHFR, DLGAP5, DMD, DNM1, DNMT1, DTL, DTX4, EEF1A2, EFNB3, EML1, EMP2, ENPP2,
EPHA3, EPHB3, ESPL1, EVL, FANCA, FANCI, FCGBP, FEN1, FGFR2, FGFR3, FHL1, FOXM1, FRZB, FXYD6, FZD7, GAS1, GINS1, GJA1, GLI2, GNAS, GOLGA8A, GOLGA8H, GSE1, GTSE1, HEY1,
HLA-DPA1, HLA-DPB1, HMGB2, HMMR, HNRNPA1, HNRNPA2B1, HNRNPM, HOXC4, HOXC6, HTATSF1, IGFBP5, IL1B, INA, INSM1, ISYNA1, KIF11, KIF14, KIF15, KIF18B, KIF1B, KIF20A, KIF22, KIF4A, KIFC1, KLHDC2,
LAMB1, LAMP5, LAT2, LGALS4, LGR4, LHFPL6, LIG1, LMNB2, LMO2, LUM, MAB21L2, MAFB, MAGEA3, MCM10, MCM2, MCM3, MCM4, MCM5, MCM6, MCM7, MELK, MFAP4, MFAP5, MKI67, MLXIP,
MMD, MN1, MSH6, MTERF3, MX1, MXRA5, MYBL1, MYBL2, MYO1D, NASP, NCAPD2, NCAPG, NCAPH, NCOA2, NDC80, NEFM, NEK2, NELL2, NEMP1, NEO1, NID1, NID2, NOTCH1, NPIPA1, NUP107,
NUP85, NUSAP1, OLFM1, PAQR4, PBK, PCLAF, PCNA, PCOLCE, PIK3C2B, PKMYT1, PLCXD1, PLK1, PLP2, PNN, POLD1, POLE, PRC1, PRIM1, PRKD3, PRPH, PSIP1, PTCH1, PTGIS, PTPRN2, PTTG1,
RACGAP1, RAD51AP1, RAPGEF5, RCBTB2, RGS5, RNASEH2A, RNASET2, RNF130, RRM2, RTN1, RUNX3, SCRIB, SELENBP1, SELENOP, SFRP1, SIRPA, SKP2, SLC24A3, SMAD1, SMC1A, SMC4, SOBP, SPAG5, SPARCL1, SPON1,
SYNE2, TACC3, TCTA, TIMELESS, TLE4, TMX4, TNFAIP6, TOP2A, TPPP3, TPX2, TROAP, TSPAN7, TYMS, UBE2C, VASH1, VSNL1, XYLT1, ZFHX4, ZFP36L2, ZMIZ1, ZNF423

Down-regulated or lower (247):
GTF2H5, NR4A2, CORO1C, MED21, ARMCX3, HSPE1, IFRD1, FBN2, REXO2, ENC1, PDGFC, ARL1, FKBP14, NIT2, HMOX1, NOP10, PTP4A1, CTSZ, PMAIP1, RHOC, SORD, SEC61B, ARPC3, FTH1, RGS10,
CHP1, TXN, ME1, GLRX2, WIF1, PPIB, BNIP3, GLRX3, GPRC5A, PIR, TRIP6, LYRM4, UFM1, NDFIP1, UPP1, MYO6, ILK, FHL2, TRIM16, PHLDA1, MLPH, ANXA6, ACSL3, SEC61G, TM4SF1,
SLC35D2, DNAJB9, WFDC2, IER3, GOLT1B, DDIT3, SMURF2, PDIA3, YRDC, SLC11A2, ANXA1, MYDGF, KRAS, RCN1, SSR3, KRT7, PHLDA2, P4HA1, SRPRB, UAP1, POP4, HERPUD1, FOLR1, SNAP23, SLC4A4,
CTSB, APOC1, DDIT4, KDELR2, DKK1, PKIG, MAST4, RAD23B, AMIGO2, UGCG, PEA15, LYN, CSRP1, TUFT1, SLC25A46, CD9, SEC24A, KRT18, ATF3, NRIP3, HDDC2, TSC22D1, RHOB, MLLT11, GALNT7,
EIF4E2, S100A10, SSR1, MRPS30, SC5D, DUSP3, GHITM, TCIM, IL6ST, HSPB1, HSPD1, YIF1A, SRPX2, MRPS16, TXNDC9, CDH3, TMCO1, PAK1IP1, THBS1, PGK1, NRAS, RAB32, TACSTD2, LBH, PGM3,
CALU, ASNS, EDN1, MICA, DUSP5, PTX3, SLC30A5, ITGAV, BAG3, RALA, CAP1, GNPDA1, ALDH3A2, KRT5, TPM4, BUD31, STEAP1, SFTPA2, TMED3, BAG2, ALCAM, AP1S1, AKR1C2, CDC42, BLVRB,
PLK2, KRT10, BCL2A1, DRAM1, AK4, ELOVL6, SQSTM1, SPP1, ADH5, G6PD, TMEM87A, MYL12B, MNAT1, GLS, SERP1, TFPI, DERL2, S100A2, RIT1, NPC2, MYOF, ABCC3, MAFF, NPC1, MAGT1,
RFK, HACD1, DNAJB1, TALDO1, SLC15A2, SEC31A, CTSH, MORF4L2, HSD17B12, MECOM, DUSP4, CXCL8, TXNRD1, ADAM9, TAGLN2, GYG1, ANXA7, NME1, S100A6, FOSL1, DNAJC3, RPS27L, ALG5, FOSL2, MCUR1,
LTBR, TNFRSF12A, XBP1, ATP6V0E1, MDK, SFN, NEU1, ACTR3, ACOT9, HSPA5, MICAL2, SIK1, FIS1, GBE1, MTHFD2, CD59, HOPX, CEACAM6, HSPA1A, SLC7A11, CDK2AP2, LRP10, TPM1, RBM7, GSTO1,
S100A11, MMP7, PPP1R15A, ANXA3, TRAPPC3, LTF, DSTN, JMJD6, TSC22D2, ZNF593, SAT1, GDF15, COX7A2, BCAT1, VAMP8, NMRK1, NKX3-1, CDKN1A, NQO1, SLC38A6, ARF4, TIMM17A
